Organism: Homo sapiens
Source: Harmonizome dataset LINCS L1000 CMAP Signatures of Differentially Expressed Genes for Small Molecules
Set type: small molecule perturbation
Association: gene-small molecule associations by differential expression of gene following small molecule perturbation
Measurement: gene expression by L1000 assay

Increased expression (21):
- AKAP12 (A-kinase anchoring protein 12)
- APP (amyloid beta precursor protein)
- BAX (BCL2 associated X, apoptosis regulator)
- CPA3 (carboxypeptidase A3)
- DLST (dihydrolipoamide S-succinyltransferase)
- DNAJC7 (DnaJ heat shock protein family (Hsp40) member C7)
- F13A1 (coagulation factor XIII A chain)
- FHL1 (four and a half LIM domains 1)
- GATAD2A (GATA zinc finger domain containing 2A)
- HIRA (histone cell cycle regulator)
- IGFBP5 (insulin like growth factor binding protein 5)
- IL17RB (interleukin 17 receptor B)
- LAMP1 (lysosome associated membrane protein 1)
- NCAM1 (neural cell adhesion molecule 1)
- NIBAN1 (niban apoptosis regulator 1)
- PDAP1 (PDGFA associated protein 1)
- PLN (phospholamban)
- RAB11FIP2 (RAB11 family interacting protein 2)
- RAMP1 (receptor activity modifying protein 1)
- SELENBP1 (selenium binding protein 1)
- TRIB2 (tribbles pseudokinase 2)

Decreased expression (26):
TM4SF1, SH3BP5, CLPX, NPR3, ETS2, ARPP19, MTHFD2, PSMG1, FAM30A, SMS, RAB40B, XBP1, 1060P11.3, DNAJC15, DEPTOR, NQO2, XPO1, SLC25A46, TOP2A, ANXA3, ATP6V1A, EMC2, SGK1, EBNA1BP2, NR4A2,
KLK6

Set: BRD-K02589376_-666_MCF7_24.0_h_10.0_um
